# Myod1 Mutation - MyoD altered at lysine residues 99, 102, and 104, ren mouse GSE6487 sample 1179

Organism: Mus musculus
Source: Enrichr library Gene Perturbations from GEO
Set type: genes differentially expressed after knockdown, knockout, mutation or overexpression of the named gene
Resource: http://www.ncbi.nlm.nih.gov/geo/

Up-regulated or higher (310):
1110038B12Rik 1200016E24RIK 3930401B19Rik Actr2 Ahnak2 Akap12 Alox5ap Alyref2 Ank Ankrd1 Anp32b Anxa1 Anxa3 Ap2b1 Ap2m1 Ap3s1 Aprt Arglu1 Arhgdia Arhgdib Arln Arpc2 Arpc3 Arpc5 Atp5mc3
Atp5mj Atp5pf B2m B4galt1 Basp1 Bex3 Cacybp Calm1 Capns1 Capza2 Casp8 Cav1 Cbfb Cbx3 Cbx6 Ccl2 Ccl7 Ccnb2 Ccz1 Cdk4 Cebpb Cebpd Ciao2a Ckap4 Cks1b
Clmp Cnih1 Cnpy4 Col3a1 Crabp1 Crtap Cs Csde1 Cse1l Csf1 Csrp2 Cstb Ctsb Ctsl Cxcl12 Cyb5a Dazap2 Dcn Dek Dhx15 Dpt Dpy19l1 Dram1 Dync1i2 Dynlrb1
Eef1g Eif3i Emilin2 Erh Esd Fndc3b Fnip2 Fscn1 Gas1 Gask1b Gcsh Gja1 Glrx Gm10268 Gm10335 Gm11847 Gm12191 GM19420 GM20253 Gm2710 Gm4076 Gm5643 Gm5805 Gm6788 Gnb2
Gng10 Gng5 Gpx1 Gpx8 Grem2 Grn Gsto1 Gstp1 Gtf3c5 H2az1 H3f5 Hacd1 Hdgf Hint1 Hmga1b Hmga2 Hmgb1 Hmgb2 Hmgb3 Hmgn2-ps1 Hnrnpa0 Hnrnph1 Hnrnpu Hspa4l Hspa5
Idh2 Ifitm2 Ifitm3 Il1rl1 Jup Kdelr1 Kitl Kpna2 Krtcap2 Lclat1 Lgals3 LHFP Lmnb1 Lmo4 LOC100504949 LOC630855 Lsm4 Ly6a Magoh Mapk3 Mcfd2 Mdh2 Mettl9 Mex3c Mmp3
Mn1 Morf4l2 Mpc1 Mrfap1 Mt2 Mtx2 Naa20 Nap1l1 Naxe Nckap1 Nedd4 Nfix Nfkbia Nme1 Nop58 Npm1 Nptx1 Nutf2 Oxct1 Paics Papss1 Pbdc1 Pcdhga10 Pcna Pcolce
Pdcd5 Pdgfc Pdlim2 Pdpn Pebp1 Pgrmc1 Plac1 Plp2 Plpp3 Pnp Ppm1g Prdx2 Pkd2 Prl2c2 Ptbp1 Ptges3 Ptma Pttg1 Rab9 Rad21 Raet1a Rbbp4 Rbm3 Rcn2 Rhoa
Cck Rnf19b Rnh1 Rpl10a Rpl11 Rpl12 Rpl13a Rpl18a Rpl19 Rpl22l1 Rpl23a Rpl36a Rpl39 Rpl39l Rpl7a Rpl9 Rplp2 Rps11 Rps13 Rps18 Rps23 Rps27a Rps27l Rps27rt Rps3
Rps3a1 Rps8 S100a13 S100a4 S100a6 S1pr3 Saa3 Sap18b Scap Scpep1 Selenoh Selenok Septin2 Serinc1 Serpinb6a Serpinf1 Set Sfr1 Spp1 Shisa5 Slc16a1 Slc24a3 Slc25a3 Slc25a4 Slc25a5
Slc39a1 Slc7a5 Snap47 Snhg8 Snrnp27 Snrpe Snrpg Sod2 Sorbs3 Spcs2 Spcs3 Sptssa Srsf5 Srsf9 Steap1 Stmn1 Sumo2 Swi5 Tceal8 Tceal9 Tcl1b3 Tfdp1 Thbs1 Thbs2 Timp1
Tipin Tjp1 Tk1 Tm4sf1 Tma7 Tmbim6 Tmco1 Tmem165 Tmem176b Tmem98 Tns3 Tomm6 Tpm4 Trim28 Trir Tsen34 Tspan31 Tubb5 Twist2 Txn1 U2af2 Uba2 Ube2c Ube2e3 Ugdh
Ugt1a10 Uqcrh Vcam1 Vim Vmp1 Wdr6 Wwtr1 Ywhae Zcchc24 Zfas1

Down-regulated or lower (290):
2310022B05Rik, Acat3, Accs, Acly, Acot7, Acta2, Actb, Actc1, Actg1, Actg2, Adamtsl2, Agpat4, Akr1b1, Aldoa, Ankrd50, Anxa5, Anxa6, Arl6ip5, Asns, Atf4, Atp1b3, Atp5f1a, Atp5me, Atp5mf, Atp6v1g1,
Bgn, Bnip3, Bok, Bsg, Ccn4, Ccnd3, Cct7, Cd82, Cdc34, Cdh15, Cdkn1a, Ckb, Cnbp, Cnksr3, Cnn3, Col4a1, Col4a2, Col5a2, Cops9, Cox5b, Csnk2b, Csrp1, Ctla2a, Ctnnb1, Ctsz,
Cystm1, Dbn1, Ddb1, Ddit4, Dhcr24, Dhcr7, Dll1, Dnajc5, Dstn, Eef1a1, Eef2, Efhd2, Ehd4, Eif3f, Eif3k, Eif4ebp1, Elmod2, Elovl5, Emc3, Eno1b, Erg28, Ero1a, Etfb, Fam107b, Fam117a,
Fam162a, Fam98a, Fasn, Fbln2, Fbln5, Fcf1, Fdft1, Fdps, Fermt2, Fn1, Fth1, Fyn, Gadd45b, Gal3st2, Gapdh, Gars1, Rgs16, Glrx5, Gm10709, Gm12481, Gm12508, Gm16374, Gm6402, Gm8225, Gm8894,
Gm9790, Gna11, Gpc1, Gpi1, H19, Hk1, Hk2, Hmgcs1, Hmox1, Hsd17b7, Hspa8, Hycc1, Idi1, Igfbp7, Inpp5a, Jpt1, Klhl22, Lamp1, Ldha, Lgals1, Litaf, Lmnb2, LOC100048552, Lrrc47, Lsm14b,
Lss, Lxn, Maged1, Map1lc3a, Map2k1, Map7d1, Mapkapk2, Mars1, Med28, Megf10, Memo1, Midn, Mif, Mrps6, Msmo1, Msn, Psap, Mtch1, Mvd, Mycl, Myl12a, Myl6, Mymk, Mymx, Myo18a, Myog,
Ndufa13, Ndufs3, Ndufv3, Nsdhl, Nudt3, Oaz1, Olfml2b, P4ha1, P4ha2, P4hb, Pbxip1, Pcyt2, Pepd, Pex19, Pfkl, Pfn1, Pgam1, Phlda3, Phlpp1, Pip4k2a, Pisd-ps1, Pisd-ps3, Pkia, Pkm, Plpp1,
Pls3, Polr2i, Polr2l, Polr2m, Postn, Ppib, Ppp1r14b, Prep, Prkar1a, Prpf19, Prrc2b, Prune2, Psmb4, Psmb7, Psmc2, Psmc3, Psmc5, Lars1, Pxn, Rab7, Racgap1, Rap1gap2, Rhob, Rhoq, Rnaset2a,
Rnf217, Rpa1, Rpl27a, Rpl3, Rpl31-ps12, Rpl31-ps17, Rpl37a, Rpl4, Rpl41, Rpl7, Rplp0, Rplp1, Rps10, Rps15, Rps17, Rps18-ps6, Rps2, Rps28, Rps6ka2, Rps6ka4, Rrm2, Rrp1, S100a11, Sars1, Scarb2,
Scd1, Scd2, Septin9, Serf2, Serpinh1, Sh3glb1, Sil1, Slc2a6, Smarcd3, Smim11, Acat2, Sorcs2, Sparc, Spg21, Sptbn1, Sqle, Sqstm1, Srp14, Srp68, Stip1, Sun1, Svbp, Svil, Syt13, Tacc2,
Tagln, Tdg, Tgfb3, Timm17a, Timm23, Tmcc3, Tmem115, Tmsb10, Tmsb4x, Tnip1, Tnnc1, Tnnt2, Tpi1, Tpm1, Tpm2, Tpt1, Traf3, Trappc2l, Tspan33, Ttc28, Tuba1b, Tuba4a, Tubb2a, Tubb2b, Tubb6,
Ubb-ps, Ubc, Ube2d1, Ube2g2, Ube2s, Vasp, Vcp, Wdr1, Wfs1, Ybx3, Ywhab, Zbtb18, Zdhhc16, Zyx

Study: GSE6487
